Organism: Homo sapiens
Source: Enrichr library LINCS L1000 Chem Pert Consensus Sigs
Set type: genes differentially expressed after treatment with a drug or compound
Resource: https://maayanlab.cloud/sigcom-lincs/#/Download

Up-regulated or higher (244):
ABAT, ADGRL2, ADI1, AHSG, ALB, ALDH1A3, ALDH3A2, AOX1, APBB2, APOA1, APOA2, APOBEC3B, APOE, APOH, AQP3, ARHGAP32, ASS1, ATF3, AXIN1, AZGP1, BACE2, BCAM, BEX3, BST2, C4BPB,
CA2, CADM1, CALD1, CALML3, CAST, CAV1, CCNA1, CD36, CDC20, CDKN2C, CELSR2, CFB, CFI, CFLAR, CHGB, CHN2, CKB, CKM, CLCA4, CLIC3, COBLL1, COL4A6, COQ8A, COXFA4L2, CPE,
CRABP2, CRYBG1, CST1, CXCL11, CXCL9, CYP4B1, DAAM1, DHRS2, DLD, DMTF1, DNAJC12, DOCK10, DSG1, DSP, E2F2, ECI1, EMP2, ENOPH1, EPHX1, ERAP2, EVL, EXT1, FAM162A, FAM169A, FANCL,
FGA, FGB, FGFBP1, FGG, FLG, FMR1, FOLR1, GAB2, GAS1, GATA6, GBP1, GCH1, GDPD3, GNAI1, GOLGA8A, GOLGA8H, GPM6B, GRB14, GREB1, GUSB, HACD2, HAUS3, HDAC9, HERPUD1, HIP1,
HMGCS1, HOMER2, HOXC6, HOXD1, HPGD, ID4, IGFBP2, IL18, IL7R, INAVA, ITGA7, ITGB1BP1, ITM2A, IVL, JADE3, KANK1, KCNAB1, KCNK5, KLF5, KLHDC8A, KLHL23, KLK10, KLK11, KLK5, KLK6,
KLK7, KRT10, KRT14, KRT15, KRT16, KRT17, KRT5, KRT6B, LAMP5, LAPTM4B, LEF1, LGALSL, LGR4, LPL, LRRC17, LY6D, LYRM2, MAMLD1, MAN2A1, MAOA, MAP3K5, MAP7, MATN2, MDFIC, MEIS1,
MEIS2, MMP9, MPPED2, MPZL2, NBPF10, NDRG1, NOTCH2, NOTCH3, NPR3, NPY1R, NTS, OBSL1, OLFML2A, OPN3, ORC1, PAWR, PBX3, PCDH9, PCP4, PDGFC, PEX11A, PHTF2, PIM1, PKP1, PKP4,
PLA2G4A, PLCB1, PLCXD1, PLEKHJ1, PLOD2, PLPP1, PLXDC1, PLXNA2, PPL, PPP1R13B, PREB, PRKCA, PRKCQ, PRRG1, PTPN2, RASA1, RBP1, RHOBTB3, RNF128, RNMT, ROGDI, RPRD1A, RPS6KA3, RPS6KA5, RUFY3,
S100A14, S100A2, S100A7, S100B, SCG5, SCGB1D2, SCGB2A1, SCML1, SCNN1A, SCUBE2, SELE, SFN, SLC1A3, SLC4A4, SLCO3A1, SMYD3, SNAI2, SOCS2, SPINK1, SPINK5, SPRR1A, SPRR1B, SSBP2, ST3GAL5, TBC1D9,
TCAF1, TEAD1, TECR, TIAM1, TLE2, TM4SF1, TMPRSS3, TNNT1, TNS3, TPD52L1, TRIM24, TSPAN6, TTR, USP46, VEGFA, WASL, WT1, ZFPM2, ZMYM3

Down-regulated or lower (246):
RNASET2, STEAP3, CHMP6, FCGR3B, REXO2, EIF5A, ZNF423, ANXA4, EDEM1, GSTP1, ALDH1A1, OAT, PLEKHF2, SELL, PIP, GNG12, TRIM22, CEACAM8, ADORA3, CCN3, SCRG1, TRIOBP, BCAT1, PFKL, TMC5,
STOM, TCIM, FADS2, AXL, RAI14, BBOF1, SNAP25, AP2B1, C3AR1, PLAC8, JMJD6, ALAS2, FBN2, SLC25A37, MARCO, PLEKHA5, CSGALNACT1, C5AR1, NPTX2, SERPINF1, FUCA1, GREM1, FPR1, TSPO, CYBB,
IFITM1, AP1S2, ADGRE5, DST, CYBA, SCGB1A1, ACSL1, C1S, DCLRE1C, RGCC, FXYD5, RELB, SLC22A4, LRIG1, COLEC12, PRUNE2, SORBS2, POU4F1, LY86, BRD3, CYP2J2, VIM, CXCL8, MEF2C, HSPH1,
SORBS3, MORC4, PLPP2, ALOX5, FAR2, NFE2L3, BCL2L1, DCLK1, SGCB, LXN, MS4A1, BAG2, DRAM1, CHST15, LAPTM5, IGFBP4, LRP10, ALOX5AP, CTSK, CYFIP2, FGFR1, PRKACB, S100A11, CPNE3, SERPINB9,
TCTN1, GPR65, HSPB8, KMO, CLDN10, LTF, TUBB2A, DAB2, PDZD8, IFI44L, ARID5B, PDIA5, CD9, STEAP1, CTSE, ITM2C, ZMAT3, SPTBN1, NTRK2, COMT, PTGES, MNDA, MGAM, GCLM, TLR4,
BPHL, HMGA1, DEFA4, UPK1B, FAM234B, LTBP1, SLC1A1, GALNT14, DOCK2, TIMM22, FABP5, S100P, DEFB1, BANK1, SHB, DENND3, DNAJB6, VSIG4, ABCC1, SORL1, GULP1, TGM2, KCNK12, GPX1, SLC2A5,
PTX3, ISCU, TBX3, MYLK, NDE1, CD99, CHI3L2, GFPT1, GPC4, SLC2A10, LPAR2, ABL1, IQCE, TREM1, PRKDC, AMPD3, ELANE, ITGAM, P2RY13, MPP1, CEACAM6, CCL20, SOX9, MLLT11, NAMPT,
NT5E, IFI6, GATAD2A, MGAT4A, PTPRD, PACSIN2, ADRB2, SPRY2, TGFBI, SMAD7, GDF15, GALNT6, PLIN2, GLIPR1, CD59, CAPNS1, ATP2C1, GABARAPL1, QPCT, TRIM8, LYZ, RCBTB2, CCDC86, ASXL2, KLRB1,
TLR1, HAL, FBLN1, RPIA, SEMA6A, NES, MGLL, CMTM6, CPD, HEBP1, SIGLEC15, CD81, GSTA4, IER3, SLC12A2, SLC44A4, CTBP2, TLE1, CAMK2N1, KCNK3, BCL2A1, CREB1, ATIC, EHD3, CD53,
CXCL1, JPT1, CCL2, PLBD1, NPDC1, RHOB, PIP4K2A, PLPP3, IRS2, MME, HOPX, NUDT4, TMEM100, RPS4Y1, KHDRBS3, F13A1, STAG3, HK1, FEZ1, PLXNA1, CXCL12

Gene list: LIVF001-021
